CRCGN009_HEPG2_24H:H17
Homo sapiens, Harmonizome dataset Carcinogenome Chemical Perturbation Carcinogenicity Signatures

triphenylphosphine oxide 1.26 um perturbation at 24 h in HEPG2 (Carcinogenome)

Set type: small molecule perturbation
Association: gene-small molecule perturbation associations by differential expression of gene following small molecule perturbation
Measurement: gene expression by L1000 assay

Increased expression (29):
DYNLT3, UBQLN2, HLA-DMA, MYLK, NR1H2, GPER1, SQOR, PPARG, CHMP6, CEMIP2, EPHB2, SNAP25, NOTCH1, LOC122526780, GSTZ1, GATA2, EPN2, CNPY3, KIF20A, SFTPB, LSR, NUCB2, POLR3D, NOL3, GATA3,
RFNG, HLA-DRA, PARP3, MAP7

Decreased expression (27):
- IARS2 (isoleucyl-tRNA synthetase 2, mitochondrial)
- CCNB2 (cyclin B2)
- TLCD3A (TLC domain containing 3A)
- PRPF4 (pre-mRNA splicing tri-snRNP complex factor PRPF4)
- OXA1L (OXA1L mitochondrial inner membrane insertase)
- TRIB3 (tribbles pseudokinase 3)
- PCNA (proliferating cell nuclear antigen)
- PEG10 (paternally expressed 10)
- FIS1 (fission, mitochondrial 1)
- CNDP2 (carnosine dipeptidase 2)
- SLC7A5 (solute carrier family 7 member 5)
- FHL2 (four and a half LIM domains 2)
- NRIP1 (nuclear receptor interacting protein 1)
- LDHD (lactate dehydrogenase D)
- HERPUD1 (homocysteine inducible ER protein with ubiquitin like domain 1)
- TARBP1 (tRNA guanosine 2 -O-methyltransferase TARBP1)
- HYOU1 (hypoxia up-regulated 1)
- CDC20 (cell division cycle 20)
- ZMIZ1 (zinc finger MIZ-type containing 1)
- NUP93 (nucleoporin 93)
- TLE1 (TLE family member 1, transcriptional corepressor)
- FABP5 (fatty acid binding protein 5)
- ITGAE (integrin subunit alpha E)
- LRPAP1 (LDL receptor related protein associated protein 1)
- MAPK13 (mitogen-activated protein kinase 13)
- EGF (epidermal growth factor)
- LOC124907782 (dual specificity protein phosphatase 22)
